Gene list: Joint-Specific Signatures Rheumatoid Arthritis GSE80072 1
Species: Homo sapiens
Database: Enrichr library RNAseq Automatic GEO Signatures Human
Study: GSE80072
Set type: genes differentially expressed between conditions of a GEO RNA-seq study

Up-regulated or higher (250):
A2M, ABCA5, ABHD4, AC009336.19, ACAT2, ACSL5, ACVR1, ACVRL1, ACY1, ADCY3, ALPK1, AMY2B, ANGPTL2, ANKRD10, ARHGAP27, ARMCX1, ASPRV1, ATOH8, ATP6AP1L, ATP9A, BBS12, BEST1, BMF, CACNA1C, CASP1,
CC2D2A, CCDC152, CD302, CD79B, CDH5, CDKN1C, CEBPA, CEP162, CERS1, CERS4, CFAP69, CHI3L1, CHI3L2, CLIC2, CLIC6, CLN3, CP, CPT1B, CRIPTO, CRTAM, CTSL, CYP19A1, DAPK2, DENND2B, DMBT1,
DNAAF11, DNAH7, DPT, DTX3L, ECEL1, ECHDC2, EIF3C, EIF4EBP3, EYA4, FABP7, FAM13A, FAM180B, FBLN2, FDFT1, FGFR2, FHL1, FMO1, FNDC1, GAL3ST4, GAS1, GCNT3, GHR, GLIPR1L1, GLIS3, HAVCR2,
HEXA, HMGCS1, HNRNPA1P29, HOXA13, HOXD4, HOXD8, HOXD9, HSD17B11, HSPB2, HSPBAP1, HTR2B, ICAM1, IDH1, IDI1, IFI35, IFIT1, IFIT3, IFITM1, IGDCC4, IL13RA1, IL1R1, IL7, IPMK, IQCF1, IRF2,
ISG20, KANSL1, KIZ, KSR1, LARGE1, LBH, LBP, LDLR, LDLRAD4, LGI4, LOC102724560, LPIN1, LRRC37A2, LRRC75A, LSS, LY75, LYRM1, MAF, MAFB, MAP3K12, MARCKSL1, MAT2A, MCF2L, MED28, MLIP,
MRPS27, MSMO1, MTCH1, MTCL1, MTHFR, MTMR10, N4BP2L1, NAPRT, NHEJ1, NOL8, NPC1, NR0B1, OBSCN, OLFML2B, P2RX4, P2RX7, PCDHB12, PCDHB15, PCDHGB7, PCNX2, PCSK9, PDGFRB, PDLIM3, PDPN, PHC1,
PHGDH, PI16, PIKFYVE, PLCD3, PLD2, PLPP3, PLSCR1, PPM1M, PRCD, PRDX3P4, PRXL2A, PTPRU, RAB20, RAB31, RABGAP1, RIN2, RNASEL, RNF144A, RNF207, RP11-111F5.5, RP11-128B16.5, RP11-226E21.4, RP11-578O24.2, RP13-104F24.3, RP5-864K19.6,
RPS20P15, RTL5, RUNX1T1, S100P, SECTM1, SHFL, SIGLEC10, SIRAL2, SLC12A7, SLC12A8, SLC1A3, SLC25A37, SLC27A3, SLC30A1, SLC38A6, SLC43A1, SLC44A1, SLC47A1, SLC8A3, SLC9A9, SMAD9, SMCR8, SMIM43, SMOC1, SNED1,
SNX18, SOCS2, SORBS2, SPINK1, SQLE, SRP72P2, STAT5A, STOM, SULT1A4, TAMALIN, TBX18, TDP2, TDRD6, TESK2, THRB, TIMM8AP1, TKT, TMEM119, TMOD1, TNNT3, TP53I11, TRIM25, TRIM38, TSNAXIP1, TSPAN11,
TSPAN15, TSPAN18, TTLL3, TYW3, UBE3D, USP30, USP35, UTP25, VN1R108P, WASHC2C, XPC, ZBTB25, ZCCHC14, ZNF395, ZNF493, ZNF514, ZNF529, ZNF577, ZNF608, ZNF667, ZNF709, ZNF826P, ZNF836, ZNF860, ZNF891

Down-regulated or lower (250):
AC090094.1, ACTA2, ACTB, ADAMTS1, AGA, AJAP1, AKT1, AL022067.1, AMACR, AMZ1, ANKRD13A, ANO3, ANP32A, ANXA2, ANXA6, AP1S3, ARFIP2, ARHGDIB, ARHGEF40, ARPC2, ARPC5L, ARSB, ARSJ, B3GNT2, BAK1,
BCAP29, BCL2L2, BCL7B, BMPER, C10orf90, C11orf24, C12orf75, C1QL3, CACNA2D1, CALM2, CALM3, CAP1, CASZ1, CCND1, CD70, CDA, CDK6, CELSR2, CFAP299, CFAP45, CHCHD7, CKAP4, COLGALT2, COPE, COPG1,
CORO1C, COX20, CRCP, CSNK1D, CSRP1, CSTF3, CTNNAL1, CTTNBP2, CYRIB, DCBLD1, DCBLD2, DCLK2, DDA1, DENND1B, DLC1, DNAJC5, DOHH, DRC8, DVL1, EDIL3, EHD1, EIF5A, ELOC, EMB, EMC6,
EMD, ENTPD7, EPB41L4B, ERRFI1, F3, FAM107B, FAM180A, FAM3C2P, FGD4, FGF1, FGF5, FIBCD1, FIS1, FKBP2, FOXC2, FOXD1, FXR2, GABRA2, GAD1, GALNT5, GAP43, GDF6, GLIPR1, GNG11, GNG5,
GNPNAT1, GSS, GTF2F2, GUCY1B1, H2BC9, H3C6, H3C7, HAND2, HAPLN1, HIGD1A, HOXB2, HOXB3, HOXB4, HOXB7, HOXC10, HPCAL1, HSPB7, HUS1, IGFBP3, IMPA1, IRGM, ISOC2, KATNAL1, KBTBD8, KCNN4,
KCNQ5, KCTD4, KIAA1217, KLF16, KLHL13, KRT10, KRT15, LOXL4, LSM4, LTBP1, MAGOHB, MED10, MED27, MEIS1, MEIS2, MFSD2A, MLLT11, MRPL17, MTMR6, MYBL1, MYDGF, NACC1, NAV3, NCEH1, NDEL1,
NDUFA12, NDUFV2P1, NEFM, NEK7, NEXN, NFATC2, NHERF1, NIBAN2, NIPA1, NTN4, NUTF2, OSTF1, PAPSS2, PAQR9, PCCB, PCDH10, PCLO, PDCD1LG2, PDGFA, PDLIM7, PDXP, PFN1, PGAM5, PHLDA2, PHLDB2,
PIK3R3, PIN1, PITX2, PKP3, PLCB1, PLCB4, PLEKHA2, PRKCA, PRXL2B, PTPRE, PVR, RANBP1, RASA1, REEP2, RHOC, RNF152, ROCK1, RP11-395C17.1, RPL23AP53, RPS6KB2, RRS1, RWDD4, SACK1C, SACS, SDF2L1,
SELENOT, SEMA3A, SERPINE1, SERPINE2, SGCD, SH3RF2, SHTN1, SLC25A4, SLC35B3, SLC4A4, SMURF2, SNX11, SNX24, SOX9, SRP54, SSX2IP, ST6GALNAC5, STC1, STK17A, STK39, STUB1, STX1A, SYDE1, SYNPO, TAGLN2,
TBCB, TIMM8B, TMED9, TMEM158, TMEM167A, TMEM171, TNFAIP3, TNFRSF12A, TOR4A, TPTEP1, TRAPPC4, TSLIG3A, TSPAN13, TSR2, TUBA4A, TXNDC15, UAP1, UBE2V1, USP10, USP12, WDR47, WSB2, YES1, YIF1B, YKT6
